JAS07-008
Homo sapiens, Harmonizome dataset LINCS L1000 CMAP Chemical Perturbation Consensus Signatures

Set type: small molecule perturbation
Association: gene-small molecule associations by differential expression of gene following small molecule perturbation
Measurement: gene expression by L1000 assay

Increased expression (1):
- E2F2 (E2F transcription factor 2)
